Organism: Homo sapiens
Source: Enrichr library LINCS L1000 Chem Pert
Set type: genes differentially expressed after treatment with a drug or compound
Resource: https://clue.io/

Up-regulated or higher (72):
- HLF (HLF transcription factor, PAR bZIP family member)
- C5 (complement C5)
- CENPC (centromere protein C)
- KLHL21 (kelch like family member 21)
- CLN3 (CLN3 lysosomal/endosomal transmembrane protein, battenin)
- C1orf35 (chromosome 1 open reading frame 35)
- ERGIC3 (ERGIC and golgi 3)
- MELK (maternal embryonic leucine zipper kinase)
- GPR22 (G protein-coupled receptor 22)
- HEMK1 (HemK methyltransferase 1, mitochondrial release factors N(5)-glutamine)
- APBA1 (amyloid beta precursor protein binding family A member 1)
- CAPZA2 (capping actin protein of muscle Z-line subunit alpha 2)
- JPT2 (Jupiter microtubule associated homolog 2)
- CD81 (CD81 molecule)
- ASXL2 (ASXL transcriptional regulator 2)
- NREP (neuronal regeneration related protein)
- EPOR (erythropoietin receptor)
- EP300 (EP300 lysine acetyltransferase)
- MPC2 (mitochondrial pyruvate carrier 2)
- IGHM (immunoglobulin heavy constant mu)
- EML3 (EMAP like 3)
- IGF2BP2 (insulin like growth factor 2 mRNA binding protein 2)
- C6orf62 (chromosome 6 open reading frame 62)
- RFC2 (replication factor C subunit 2)
- ALDOB (aldolase, fructose-bisphosphate B)
- POLG2 (DNA polymerase gamma 2, accessory subunit)
- SH3BP5 (SH3 domain binding protein 5)
- AGO2 (argonaute RISC catalytic component 2)
- INTS3 (integrator complex subunit 3)
- METTL4 (methyltransferase 4, N6-adenosine)
- RAC2 (Rac family small GTPase 2)
- BAP1 (BRCA1 associated deubiquitinase 1)
- ERLIN1 (ER lipid raft associated 1)
- CDHR1 (cadherin related family member 1)
- BSPRY (B-box and SPRY domain containing)
- CDC45 (cell division cycle 45)
- ANKRD12 (ankyrin repeat domain 12)
- EIF1AX (eukaryotic translation initiation factor 1A X-linked)
- HSP90B1 (heat shock protein 90 beta family member 1)
- AMZ2 (archaelysin family metallopeptidase 2)
- AURKA (aurora kinase A)
- GATA3 (GATA binding protein 3)
- CCR9 (C-C motif chemokine receptor 9)
- POLD4 (DNA polymerase delta 4, accessory subunit)
- GULP1 (GULP PTB domain containing engulfment adaptor 1)
- CDC40 (cell division cycle 40)
- GAS2 (growth arrest specific 2)
- HOMER2 (homer scaffold protein 2)
- HSPH1 (heat shock protein family H (Hsp110) member 1)
- CLDN7 (claudin 7)
- DNAI2 (dynein axonemal intermediate chain 2)
- PHGDH (phosphoglycerate dehydrogenase)
- CCR3 (C-C motif chemokine receptor 3)
- COPZ2 (coat protein complex I subunit zeta 2)
- NALF2 (NALCN channel auxiliary factor 2)
- FDFT1 (farnesyl-diphosphate farnesyltransferase 1)
- RPAP1 (RNA polymerase II associated protein 1)
- FOXC2 (forkhead box C2)
- HEBP1 (heme binding protein 1)
- BNC2 (basonuclin zinc finger protein 2)
- ADH5 (alcohol dehydrogenase 5 (class III), chi polypeptide)
- APOE (apolipoprotein E)
- LOXL1 (lysyl oxidase like 1)
- GMPPA (GDP-mannose pyrophosphorylase A)
- AGRN (agrin)
- HLTF (helicase like transcription factor)
- AP1M2 (adaptor related protein complex 1 subunit mu 2)
- LYRM1 (LYR motif containing 1)
- DICER1 (dicer 1, ribonuclease III)
- PMM2 (phosphomannomutase 2)
- ICAM3 (intercellular adhesion molecule 3)
- BBS4 (Bardet-Biedl syndrome 4)

Down-regulated or lower (56):
AJAP1, AK2, AKTIP, ALDH1A2, ALDH3B1, ALDOA, ANK2, ANXA2P2, ATF4, BCL6, CCR1, COPS7B, COPS8, CTTN, DUSP3, EID1, GJD2, IDH3B, IDH3G, IGF2R, IGFALS, IGFBP1, INF2, ISG20L2, ISL1,
KLK13, L1CAM, L1TD1, LSR, MFNG, MMP1, MPP3, MTCL1, NRG1, NRIP3, NRP1, NRXN3, OR7C1, PHC1, PRKCI, PTPRJ, SPICE1, SYNRG, TEAD3, WNT7A, WSB2, ZNF787, ZNF79, ZNF821, ZNF83,
ZNHIT3, ZNHIT6, ZWILCH, ZWINT, ZXDB, ZXDC

Gene set: CPC009 HT29 6H-BRD-K28366633-10.0
